A549 CLEVUDINE 10NM 24H
Homo sapiens, Enrichr library Sciplex Drug Perturbation Signatures 2025

Set type: genes differentially expressed after treatment with a drug or compound
Resource: https://jaspar.elixir.no/

Up-regulated or higher (499):
HSPA5, TMOD3, YWHAB, CDCA2, NHP2, MRPL13, PRKCSH, NOP58, PRRC2C, FTH1, PUS7, SMCHD1, PTP4A1, BTN3A3, TLN1, SMC4, ANXA1, TPM3, PPRC1, LGR4, RPL35, TPI1, NONO, BFAR, KPNA6,
RPL26, MYDGF, WDR43, ADAM10, CLSTN1, ALDH1A1, VCPIP1, KIF13A, ISG20L2, KRT18, CTNNA1, IGFBP4, NFE2L1, RPL13A, FUS, PTMA, PRELID1, TRAF3, TJP3, SELENOS, CEP128, WDR73, LIN54, DYNC1H1, NQO1,
UQCR11, NRCAM, LGMN, PSENEN, SET, DCAF17, BLTP3A, PDIA3, LRRK1, CLTC, ACTG1, PRDX4, TTC14, GPBP1L1, PTPRA, NCAPG, KDELR1, ATG5, SNX2, TAF15, RAB11FIP3, RRBP1, TECPR1, NEBL, SLC1A5,
RPL27A, TPR, IER3, ESCO1, METTL15, CUEDC1, TMEM97, FBXW11, PCYT1A, NCAPD2, KTN1, UBA2, GNB1, CPA6, PTMS, AKR1C2, XRCC6, GRSF1, TPT1, CTSS, GDE1, NBAS, AHCTF1, NEDD4L, HELLS,
INTS2, LARS2, RPL37A, TANC1, BCAT2, TMF1, GPATCH4, WNT7B, NUP62, PCDHB16, NELFB, SERF2, JPT1, P4HB, SSRP1, DNMT1, MKI67, ARHGAP29, TMX1, GSTP1, FAM177A1, RNF111, POTEF, SLC7A11, CELSR1,
SLC5A11, CTPS2, HSPD1, TICRR, FTL, HSP90B1, HARS1, MRPL41, CDC50A, PSMD5, PHACTR2, ATP5F1B, FANCI, TCF7L1, WNK1, CRIM1, SUCO, CST3, GPX2, CD81, MTCL2, EIF1, PRR11, SLMAP, DGKH,
SLTM, APPBP2, IGFBP3, VEZT, RNF4, PSMB2, NKTR, DIAPH3, USP21, ASAP1, ENO1, NETO2, HNRNPR, TTC7A, ATRN, KIAA0232, TCF3, HDGFL3, TMEM117, PCM1, ITGB4, MINDY3, DENND1B, EEA1, HMGA2,
MYO5A, PTGES3, RPL18, SSR2, RPL8, SNX12, DENND5B, RPS9, EPS15L1, XIAP, B4GALT1, ZNF566, MASTL, ZFAND6, TFPI2, MAP3K20, SPTBN1, FIGN, CBX5, EIF4G2, SPRED2, UBE2M, ADNP, CNOT1, PKM,
YME1L1, DCBLD2, UBE2G1, HPGD, SEMA3A, RAB10, SLC26A2, MAML2, RPS8, SRSF7, EFR3A, TUBA1B, PITPNB, SMARCC2, SLC12A2, UBE3A, USP9X, TM9SF3, CADM1, PAN3, DOCK7, PRPF3, TUBGCP5, PLEC, CDK7,
EIF2AK1, PSMD3, ANKRD18B, STAT1, ZNF43, RAD23B, TBCA, MYOF, GTF2A2, ATP5MJ, NELFE, EXOC6, CANX, SLIT3, PEG10, KRT8, RPS6KC1, GLG1, AATF, SUPT20H, SREBF2, RSL1D1, SENP1, DZIP1, ERMP1,
SNX17, VOPP1, GGCX, AHCYL2, AFF4, GOPC, EXOC4, ZFP36L1, PDIA6, CEACAM6, RPLP1, CCDC7, LGALS3BP, KCTD1, BTG1, SLC4A7, EIF4G1, HIPK3, CCT2, GRB2, HSP90AB1, RABGAP1L, RALY, SMYD4, AHCYL1,
MAML3, DIP2B, RALGAPA1, TMBIM6, SEL1L, IDS, GAPDH, LUZP1, EIF3H, TTL, GDI2, GOSR1, IL13RA1, PHB1, NEB, EIF5AL1, MSH6, CTSL, RPL27, HJURP, KHDRBS1, SEMA3C, FANCL, ATP11C, KRT81,
TUBB, H3-3B, SEC62, CEP78, IPO5, DNAJC5, HUWE1, FLNA, LDLR, DDX56, PRKAR2A, POLK, RBBP5, SNRPB, PFN1, RPL37, TIMP2, IL6ST, NDUFS6, NLN, ALG3, HSPH1, VDAC2, PHACTR4, TBL1XR1,
PPP1R12A, UBL4A, AIG1, RPS14, CHD3, INVS, CCND1, CUL2, HSP90AA1, TBC1D22B, SCAF11, NCKAP5, TMEM51, ZNRF3, CD44, ATP2B1, YWHAE, EGLN1, LSM14A, PTGS2, CLPTM1, BABAM2, BSG, PARP14, VCAN,
ALDH3A2, ALDH3A1, ZNF207, CLIP1, SLC3A2, DCP2, SCD, GPBP1, NFIA, UBE2N, BCOR, AXL, RRP36, MUSK, VCP, RPS5, PPP1R13B, COG8, EZR, ARHGAP21, BAZ2A, TAPT1, ABTB3, JUP, PDK4,
LETMD1, ANTXR1, CD151, TMTC3, SDC1, ITGB1, PARD3, TSR1, SMG1, IRF2BP2, ITGB5, SLC7A5, FADS2, APLP1, COMMD1, LDHA, UPF3A, RPS4X, WWC3, MLEC, THEM4, DIS3L, NR3C1, TM4SF1, DDB1,
NFE2L2, SPATS2, TMEM214, ANKLE2, CCND3, SERGEF, BRD9, PTPRF, TNKS, NAA35, UBE2H, TC2N, KLF12, DNM1, RPLP0, CLN6, ITGA6, SACS, CCDC138, THOC2, GALNT2, ZSWIM6, PLCH1, ACBD5, SLC23A1,
PYGB, HOMER2, EML4, PPP2R5E, KPNB1, TMSB10, TACC3, NUSAP1, HORMAD1, KRT7, MRPS5, P3H2, MTDH, MICU1, MAN2A1, RPS2, SINHCAF, SBNO1, MINDY2, SMIM44, ACTN1, RABL6, PIGU, SPAG1, ALKBH5,
TM4SF20, STAU1, PRKDC, RBM15, CNOT11, SDF2, RPS11, VPS72, CAPN1, SMARCA5, PAPOLA, AFG2A, GART, ZFC3H1, PA2G4, SLC25A15, CYP24A1, CYP2S1, IPO8, NACA, SMYD3, ASH1L, PRKCQ, ACTR2, HNRNPH1,
PTGES2, VPS13C, TPP2, ACTN4, SMC1A, ABHD12, ATG7, RPL38, RUSF1, LARP4B, TSC22D1, YWHAZ, CLPTM1L, CALR, RPL32, YY1AP1, USP1, SFXN4, NUBP2, COASY, PTPN11, GPAA1, CDHR3, AAK1

Down-regulated or lower (500):
ABCC1 ABCC3 ABCC4 ABHD18 ABL1 ACER3 ADGRE5 AFF1 AGAP1 AGFG1 AGR2 AHI1 AHNAK AHNAK2 AK1 AKAP12 AKAP9 AKR1B1 AKR1B10 AKR1C1 AKT3 AMIGO2 ANKMY1 ANKRD17 ANO10
ANXA2 AOPEP APP ARFGEF1 ARHGAP26 ARHGAP5 ARHGEF28 ARL15 ARL2 ARL5B ASAP2 ATG13 ATIC ATOSA ATP11A ATP1B1 ATP6V0A1 ATXN1 ATXN10 ATXN2 ATXN2L BAZ1B BCAS3 BDP1 BHLHE40
BICD1 BIRC6 BMERB1 BMPR1A BMPR1B BMPR2 BORCS5 BRD4 C5 CACNA1D CAMK1D CAMK2N1 CAMKMT CAPZA2 CCNJL CDC123 CDC42BPB CDH2 CDK13 CDK17 CELF1 CEMIP2 CERS6 CHD9 CINP
CLASP1 CLASP2 CLINT1 CLIP2 CLU CLYBL CMIP CNTNAP3 CNTNAP3B COP1 CP CPEB2 CPEB4 CPLANE1 CPNE4 CPPED1 CRADD CRTC3 CSGALNACT1 CSNK2A2 CTBP2 CUX1 CYB5B CYP20A1 CYTH3
DAPK1 DCAF10 DCDC2 DHX32 DIS3L2 DNAAF9 DNAJC1 DNAJC16 DNM3 DOCK5 DOCK8 DOCK9 DSCAM DTL DTNBP1 DUSP16 DUSP4 EEF2K EFNA5 EFTUD2 EHBP1 EIF1AX ELF2 EMC8 ENSA
EPB41L1 EPB41L4A EPHX1 EPRS1 EPS8 ERC2 ERGIC1 ERRFI1 ESF1 FAF2 FAM107B FAM168A FARP2 FARS2 FBXL17 FBXO17 FCGBP FGA FLNB FMNL2 FNDC3B FOSL1 FOXK1 FOXK2 FUBP3
GATAD2B GBE1 GCLM GCN1 GFPT1 GLYR1 GMDS GOLGA2 GOLGA4 GOLPH3L GPATCH2 GPATCH8 GPC6 GPCPD1 GPD2 GPHN GPRC5A GRAMD1B GSK3B GTF2F2 GULP1 GYS1 HDAC8 HERC1 HGSNAT
HIP1 HKDC1 HM13 HP1BP3 HSF1 IARS1 ICE2 IGF2BP1 IGF2BP3 IL18 ILKAP IMMP2L IPO9 IQCJ-SCHIP1 IREB2 ITFG2 JAZF1 JMJD1C KDM1A KHDC4 KIF1B KIF2A KIF4A KLF3 KLHDC4
KLHL18 KLHL20 KMT2A KMT2E KPNA1 KPNA3 KPNA4 LAMB1 LCORL LIMCH1 LIPH LITAF LLGL2 LMNA LONP2 LPGAT1 LPP LRMDA LRP6 LRP8 LRRFIP2 MACROD2 MAP1B MAP2K1 MAP3K4
MAP4K4 MAP7 MARCKS MAST2 MBTD1 MCPH1 MCU MDM2 MEF2A MEIS3 MELK METTL16 MGAT5 MGLL MIA2 MICAL3 MITF MKLN1 MLPH MON2 MPG MPRIP MPZ MSI2 MTUS1
MYADM MYO1E NBEAL1 NCOA1 NCOA2 NCOA3 NCOR2 NEMF NFAT5 NFX1 NHSL1 NIPBL NNMT NPAS2 NRAS NRG1 NRP1 NSD2 NSMCE2 NTN4 NUDT19 NUMBL NUP210 NUP214 OGA
OST4 PACS1 PAFAH1B1 PARD3B PARP1 PARP4 PARVB PATJ PBX1 PCED1B PCNX2 PDCD11 PDE10A PDE4D PDE7B PDS5A PHGDH PIAS1 PIKFYVE PITPNC1 PLA2G4A PLAUR PLCB1 PLCB4 PLD3
PLD5 PLEKHA6 PLEKHH2 PLIN4 PLPP1 PMEPA1 PMM2 PMS1 PNPT1 POC1B POF1B PPIG PRDX1 PRG2 PRICKLE2 PRKCA PSD3 PTGR1 PTPN12 PTPRJ PTPRM PTRH2 PUM2 RAP1B RAPGEF1
RARRES1 RBFOX3 RBM25 RBM47 RBMS2 RBPMS RERE RFX7 RHPN2 RIC8B RNASE12 RNASE3 RNF114 RNF115 RNF130 RNF145 RNF149 RNF19A RNF213 RNF217 RNGTT ROBO1 ROCK2 RPH3AL RPL15
RPL30 RPRD2 RPS23 RPS6KA3 RSPO3 SATB2 SBF2 SCAMP2 SDAD1 SEC24C SECISBP2L SEL1L3 SELENOI SENP6 SEPTIN10 SEPTIN7 SEPTIN9 SERPINE1 SESTD1 SETBP1 SETX SFI1 SGCD SH3D19 SH3RF1
SHLD1 SHTN1 SIK3 SIPA1L1 SIPA1L3 SKIL SLC16A4 SLC22A3 SLC25A21 SLC27A2 SLC35F3 SMC5 SMC6 SMG6 SMIM14 SMOX SMURF1 SNRNP70 SNX4 SOCS6 SOS1 SPATA6L SPIDR SPSB1 SQSTM1
SRGAP1 SRPK1 ST3GAL3 ST6GAL2 STAT3 STK32B STK38 STK39 STRN3 SUPT16H SVIL SYT1 TACC1 TACC2 TANC2 TANK TAOK3 TASOR2 TASP1 TBC1D14 TBC1D8 TBCE TCF12 TEAD1 TEAD4
TELO2 TESC TFDP2 THSD4 THSD7A TLK1 TMCC1 TMEM135 TMEM156 TMEM44 TMTC2 TNFAIP8 TNFRSF10B TNFRSF1A TNFRSF21 TNRC6B TNS3 TOM1L2 TPCN1 TPD52 TPM1 TRAP1 TRPC4AP TRPM7 TTC17
TTC27 TUT4 TXNRD1 UBA3 UBA6 UBAP2 UBE2E2 UBE2K UBE4B UBN2 UBR1 UBTD2 UCK2 UNC13A USP15 USP34 USP36 USP53 USP8 UTRN UXT VCL VPS13A VPS13D VPS26C
VPS35L VPS53 VPS54 VPS8 VSIG10 WASF2 WDPCP WDR20 WDR41 WDR59 WIPF2 WTAP WWTR1 XPO1 ZBTB20 ZBTB38 ZBTB4 ZCCHC7 ZDHHC14 ZDHHC9 ZFAND3 ZMYM2 ZNF236 ZNF609 ZNF75A
